Organism: Homo sapiens
Source: Harmonizome dataset NIBR DRUG-seq U2OS MoA Box Gene Expression Profiles
Set type: drug perturbation
Association: gene-drug perturbation associations by differential expression of gene following drug perturbation
Measurement: gene expression by RNA-seq

Increased expression (1):
IGFBP1

Decreased expression (1):
EDC3

Gene set: BD-47-NP88_0.01uM
Dose=0.01uM, A-967079, TRPA1 Antagonists targeting TRPA1 (Novartis, 42641861)
Link: https://pubchem.ncbi.nlm.nih.gov/compound/42641861
